Set: Perturb_9442_KD_SYF2_SRP408215
Species: Homo sapiens
Database: Harmonizome dataset PerturbAtlas Signatures of Differentially Expressed Genes for Gene Perturbations
Description: KD perturbation targeting SYF2 in induced neurons cell line (Study accession: SRP408215) (PerturbAtlas)
Set type: gene perturbation
Association: gene-gene perturbation associations by differential expression of gene A following perturbation of gene B
Measurement: gene expression by RNA-seq

Decreased expression (2):
SYF2 LCLAT1
